CPC012 MCF7 24H-12k-613s-10.0
Homo sapiens, Enrichr library LINCS L1000 Chem Pert

Set type: genes differentially expressed after treatment with a drug or compound
Resource: https://clue.io/

Up-regulated or higher (91):
FOXC2, GAPDH, TOX4, CAV2, ASRGL1, GRID2, ZNF148, LMO4, GYS1, SNCA, ZYX, RGS5, SMC1A, ARID5A, TM4SF1, RBMS1, ITGA5, MAIP1, RPL18, ERAP1, FOXF1, UBQLN2, POLR1HASP, CPD, ZPBP,
ZRSR2, PRPF18, ZP2, MMP1, ENDOU, PPP2R5D, ZSCAN12, APOE, MBNL1, EDA2R, PLXDC1, ZSCAN16, CLTB, ARID5B, CYP2W1, CALM1, CDHR1, CAMK2B, MLNR, TCP10L3, ZNHIT1, ZNF93, DNAH6, AMACR, ADH5,
C2CD5, PLXNA1, GPR65, CEP76, HEMK1, DNAL4, AHR, BHLHE40, PKLR, H2BC8, CCL5, COL8A2, AGO2, CEP72, ANK2, ITGA6, DNAH9, DCAF10, CTRB2, FBXL12, SOX11, ARHGEF10, IL21R, ALX3, BRD3OS,
STK10, APEH, URI1, CCR9, PTK2B, ZNRF4, NCK2, CRY2, DNAJB4, CAPG, ZZEF1, CYB561, NR0B2, USP14, JPT2, ZNF839

Down-regulated or lower (74):
CYP2D6, DAXX, PGGHG, CLDN11, CD86, BCAR3, DHX9, C2CD2, TIMM17B, FLJ11292, CIZ1, ERBB2, SACK1E, CD84, ITIH3, CENPA, ATXN2, EPRS1, DSG2, CDC14A, DUSP3, DDX27, ARL1, ARL3, CDKL5,
ASTN1, CPS1, CDK2, NET1, CNTLN, EIF4EBP1, KIFBP, AHCYL2, PSG3, CDH18, ASB1, STAT5B, GABRG2, DNAJC9, COL4A6, ATP6V1D, SPP1, CAPN9, GRK3, CES3, CLTA, ZC2HC1C, ANKRA2, CPNE6, ACTB,
GNAS, GNB5, ANK2, CRK, JMJD6, MYL9, ATP9A, TOR1A, GUCY1A2, DEGS1, NAXD, LHX1, CEND1, TRAM2, BABAM2, FLAD1, KERA, FN1, CHRDL1, GFI1B, AP1S1, FGFR3, RETREG2, COL5A1
